# Suite Haploid Spring Srebp GSE143530 1

Organism: Homo sapiens
Source: Enrichr library RNAseq Automatic GEO Signatures Human
Set type: genes differentially expressed between conditions of a GEO RNA-seq study

Up-regulated or higher (250):
A4GALT ABCC2 AC004813.1 ACE ADAMTSL5 AL136097.1 ALCAM ALDH1A2 ALPL AMBN ANK2 ANXA1 ARHGEF15 ASXL3 ATAD3B ATF7IP ATXN3 B4GALT4 BMP7 BNIP3P17 C13orf42 CACNA2D3 CD109 CD44 CD70
CDC14A CECR7 CFAP95 CHFR CHMP1B2P CHST2 CLDN7 CREB3L2 CRHBP CYB561 CYP2S1 DMD DNAL1 DPYSL3 ECHDC2 EEIG2 ELAPOR2 EPHB1 EPPK1 ESYT3 FASTKD2 FBXW2 FEZ2 FLVCR2 FNBP1L
FOLH1 FOXE1 FOXO4 FSCN1 FTCD FZD10 GNPNAT1 GPAT3 GRIN2D GSTM2 HES2 HHLA1 HHLA2 HIC2 HMGA2 HMGN4 HOXC10 HOXC11 HOXC9 HOXD13 HTR7 HYLS1 IAH1 ICOSLG IGSF11
ILRUN KLF4 KLRG2 KREMEN1 LAMC3 LASP1 LONRF3 LRIF1 LRRK1 LTK MAOA MATK MCUB MEGF9 MEIOC MORC2 MRPS12 MX1 MYOF MYOM1 NHS NLRC5 NLRP2 NPTX2 NRIP1
OCLN PBX4 PCDHA3 PCDHB13 PCDHB16 PCDHB18P PCDHB19P PCDHB2 PCDHB3 PCDHB5 PCDHB6 PCDHB8 PCDHGC3 PCMTD2 PGCKA1 PGM2 PGR PIK3AP1 PLAC1 PLCD1 PLEC PLTP PPP1R3C PPP4R1L PRLR
PTPRB PTPRU PYGB RAP1GAP2 RASGEF1A REEP6 REPS2 RESF1 RFLNA RMND1 RPL39L RPP25 RUNX1 RYR2 SAMD5 SAMHD1 SCGB3A2 SEPHS2 SLC17A9 SLC25A3P1 SLC38A5 SLCO1A2 SNX12 SPHK1 SPINK5
SPOCK1 ST6GAL1 ST8SIA1 ST8SIA4 SULT1A3 SULT1A4 SYK SYT6 TAF13 TAGLN2 TBC1D23 TBX18 TBX3 TCF24 TENT5D TIAM1 TIGD7 TKTL1 TLN2 TMC1 TMEM108 TNFSF9 TNNT1 TRIM71 TSSC2
TTYH1 TUBB4A ULK1 UNC5B VASH1 VN1R85P VSNL1 ZFP42 ZNF107 ZNF117 ZNF134 ZNF136 ZNF137P ZNF141 ZNF146 ZNF200 ZNF208 ZNF224 ZNF253 ZNF256 ZNF260 ZNF274 ZNF28 ZNF30 ZNF329
ZNF347 ZNF420 ZNF429 ZNF43 ZNF430 ZNF432 ZNF433 ZNF440 ZNF468 ZNF486 ZNF492 ZNF493 ZNF518B ZNF551 ZNF556 ZNF562 ZNF568 ZNF569 ZNF570 ZNF571 ZNF578 ZNF582 ZNF585A ZNF600 ZNF605
ZNF606 ZNF611 ZNF675 ZNF676 ZNF680 ZNF681 ZNF701 ZNF702P ZNF714 ZNF730 ZNF737 ZNF772 ZNF788P ZNF793 ZNF808 ZNF814 ZNF823 ZNF841 ZNF85 ZNF850 ZNF875 ZNF878 ZNF90 ZSCAN18 ZYG11A

Down-regulated or lower (250):
ARAP3, PTGER3, DACH2, ADPRH, CXCL16, CRYM, ME1, FLNC, OCIAD2, GLRB, TOX, TEKT4P2, CNTFR, HOXA13, ADGRB2, FCGRT, RHOBTB1, CDK18, TMEM170B, ZNF385B, SALL3, LRRN3, MAPK8IP2, CHN1, KCNK2,
STARD13, SUSD5, MFAP2, DPYSL4, SARM1, HDAC9, RIMBP2, KCNC1, AIG1, CGAS, SLC35G2, NELL1, ADAMTSL1, TMEM59L, FAM13C, ALX4, SEPTIN3, RASGRP1, BICC1, GABRA5, SNTB1, APH1B, FOXF1, NOVA2, DAZL,
CCNA1, LPL, ADRA1A, AKR1C3, GNG11, SEMA3A, ST18, HNMT, KIAA1549L, ITM2A, DLGAP3, CERKL, STX1B, SCARB2, PDE10A, DACH1, LRATD1, RFX4, MYRIP, EGFEM1P, ARNT2, PPP3CA, TMEM132E, PGM5, COMT,
IFI27L2, TANC2, RPS6KA6, ADAMTS7, ACSS1, ARHGAP20, PNMA6A, FOXN4, ARX, SLC43A3, ZNF25, ITGA4, ERMN, NRG2, WIPF1, INA, AC145212.2, CD99L2, CNTN1, AC091493.1, MOCS2, PAM, NELL2, PPFIA2, CCDC92,
MPPED2, MAP1A, ST8SIA5, DAPK2, OLIG1, GPRIN3, MMD, RAB39A, RIPK4, ZBTB18, TOX3, DRAM1, ARHGEF28, GNG2, FOXP2, SLC39A8, EVA1A, GPM6A, ZNF219, GNAO1, GPRC5B, TM6SF1, GDAP1, THSD7A, NEDD9,
LRRC1, CHST15, CALD1, EPDR1, PAK6, ITGA1, SH3KBP1, ATP6AP1, GDF3, SCN4B, IRF8, MRC2, SYP, TMEM35A, RUNX1T1, ADAMTS12, ROBO2, MAML2, EPHA3, CPE, NIBAN1, APCDD1, COL2A1, WNT5A, NEUROG2,
BSN, NKX2-1, FAS, CACNA2D1, CYRIA, NCAM1, NTN1, KIAA0408, POLI, STAMBPL1, ARHGAP44, PTPRN2, PAX6, CDH23, BEND5, PPP2R2B, PXDN, UBE2L6, LRRK2, FGF9, SGCD, AC013264.1, NLGN2, CTTNBP2, ADORA1,
STEAP2, PDGFC, SFRP1, TAL1, EFNA5, TAFA5, QPRT, CLDN1, SERPINF1, ASTN1, ABCB1, ZNF488, GALNT14, TNFRSF1B, NBEA, PAX2, RIMS4, IL12RB2, PTPRE, CLU, CSMD3, HTRA1, RUNDC3B, ANGPT1, ARHGEF6,
MTCL3, NAV3, SCUBE2, MAMLD1, LZTS1, FAT4, DNM1, MYO10, STK39, AL354822.1, ACSL6, DDAH1, FHOD3, UCP1, MANEAL, GPR161, CDK14, BNC1, ATL1, CLIP4, EVX1, NAV2, WDR17, CNRIP1, CCSER1,
ELOVL2, CUL7, PDZD4, PLD5, GABRB3, PAK3, SLC1A1, ZNF660, WWTR1, SRGAP3, GNG4, DKK3, PKIA, AFF3, AC097374.2, VGLL3, TMEM106B, LBH, LGR4, RP3-403A15.5, ALDH1A3, DNASE1L1, JCAD, SEMA5B, SDC1

Study: GSE143530
